# BRD-K44713204

Organism: Homo sapiens
Source: Harmonizome dataset LINCS L1000 CMAP Chemical Perturbation Consensus Signatures
Set type: small molecule perturbation
Association: gene-small molecule associations by differential expression of gene following small molecule perturbation
Measurement: gene expression by L1000 assay

Increased expression (282):
ASCC3, CCDC198, FUT1, PHF24, IMPG1, GLRA3, PSG3, SLAMF7, EXOSC1, ZNF146, KNL1, IL36G, LRRC8D, ATP11B, NUDT15, AGL, ACOXL, SNHG3, PEX5L, RBM8A, ALDH7A1, GTF2F2, PRR16, COX10, PLK2,
SNTB1, PSG6, HECW1, PSORS1C1, SH3TC2, PRMT2IP, ZNF81, NR1H2, OPA3, IL37, CHRM3, PURG, ITGA4, AP1M2, GRM8, TES, CNPY3, SKIC3, MYH8, LPAL2, FKRP, APOBEC3A, DDX41, BYSL, PTGER2,
BPNT1, NABP1, ANGPTL3, IFNA8, CDH8, CYSLTR1, SLCO1B1, NOL10, ATXN3L, ATP8A2, GNAT2, WDR3, SPATA31F2P, CALCR, ANKRD27, RAD21L1, TEAD4, ARSJ, MEST, TNFRSF17, TCHH, KRT23, SARS2, SMR3A, SERBP1,
PTPRG, WNT3, SLC34A2, SCGB2A2, ZNF549, DPP4, CDH18, DPYS, VGLL3, FUT8, FBXO24, TRPC3, KRT12, SLC38A4, HNRNPA3P1, RRP15, MSX2, IL17B, KCNB2, HCN2, ZNF407, KCNV1, OXTR, FRMPD1, FEZF2,
CDK14, MORC1, LILRA1, KLK10, ZNF780B, ABCE1, RTN2, MARCKS, NOP16, NHLH2, ATRNL1, RSF1, FLOT1, FXN, CTPS1, KDR, NARS1, RNF220, CST2, CMKLR2, WDR18, NACA2, ZNF214, TMOD2, IL17A,
TRIP6, LECT2, PTH, RBMY2FP, PRKN, AMOTL2, NDUFAF5, RBM15B, EBI3, CMA1, TNNI3K, FETUB, ARSL, STK10, SLITRK3, IBTK, STRN4, CYP3A7, MTMR7, TSBP1, ADAM19, SPO11, MYBPC2, GADD45A, KRT14,
ASCL2, MYH3, ST6GAL1, SCN11A, ATP1B4, ST8SIA3, RUNX1T1, PKN1, GPR176, LMNB1, TRIM22, AICDA, GRAMD2B, CX3CR1, AGBL3, LCOR, MIA2, FRMPD4, PLG, USP7, ELAVL2, SLCO1B3, FCN2, SLC9A7, PXDN,
AEN, STAMBPL1, CENPB, MYH15, NECTIN3, PARVB, IFNA6, TRPC5, PLXNC1, SEMG1, AKR1C4, FTSJ1, CCR3, ZNF674, RABIF, CALB1, HIC1, TNIP3, TPI1, GSDME, CLCA3P, RAP1GDS1, CDKL1, CER1, GP6,
DDX11, TNNT2, PIP, TNFSF15, PNOC, INSL3, TRPC4, NOX3, PI3, COL4A1, NID1, UBTF, WDR7, FCGR3B, CDC14A, ALG8, IFITM2, TFR2, HNRNPA2B1, GRIK1, BICRAL, GALNT8, CCKBR, YWHAE, CFAP68,
SLITRK5, HTR2C, SLC4A10, IL4, CRIM1, ADAMTS20, GCM2, FAT2, OTUD4, KRTAP9-9, CDH13, TMA16, F13B, PRND, ERBB4, SARS1, THY1, PSTPIP2, SYN3, UBE2J1, AVEN, UPB1, UNC93A, TRAPPC8, ZBTB38,
PDE12, PSG4, ZNF132, C22orf46P, GABRR1, KCNK15, MCF2, RPL7, SEH1L, CCND1, ERBB3, SMG7-AS1, MYBPH, KCNMA1, TESPA1, STK4, TSPAN12, FHOD3, FFAR2, NCOA2, TEX13A, IL5, SLC17A6, EIF4G2, TRPM1,
IFITM3, GFI1B, LRTM1, SOX14, RYR1, TLR7, URB2

Decreased expression (179):
RAMP1, SLC26A10P, CBFA2T2, CA8, PCSK1N, GALNT12, SH2D1A, IFT52, SULT1A1, HGSNAT, ST14, SOD1, CIB1, ZFHX2, LRRFIP2, WIF1, SPAG11B, SULT1A2, FUCA1, DIP2C, MSX1, NPL, SPACA9, SS18L2, RETREG1,
LZTFL1, DYNLRB1, ATP1B3, CETN2, MAFB, EFHC2, GMCL1, CRIP1, FGFR3, FLRT1, MARCHF2, PDK3, MGST3, ABHD3, CRYL1, BTRC, SMO, TIMP2, RNFT2, HOXC4, CRAT, MT1F, CD1C, ZNF767P, POR,
SLC35E3, CD9, TSNAXIP1, ATP6V1F, LYRM9, MT1M, F13A1, NMB, RHPN1-AS1, SLC35A1, ZNF516, H2AC25, AMFR, GALNS, SCAND2P, TPPP, LUZP4, PLTP, TMT1A, DLX2, HAND2-AS1, ALPG, KDM7A, TTLL3, CALU,
PNLIPRP1, GNAZ, SAT1, ZNF75D, RAD9A, CPE, CIDEC, WBP1L, DLX5, EYA1, EDN3, NAAA, BBOF1, DPP6, CPD, ANKMY2, CD209, FOLR2, LCMT1, MAOA, PIK3IP1, MPC2, CYBRD1, MGP, DEF8,
CD52, FCGRT, GLUL, ARF5, BMP8A, UFD1, ATP6V1H, FGD6, EEF1AKMT3, ABHD5, NUP107, PARP12, NR1H3, UCHL1, MARCHF5, PPIC, DNAH3, SFRP4, PLCG1, DCP1A, MXRA7, STK26, TRMT2B, CD1A, ORC4,
ADTRP, ATP1B2, MX2, TIMM17B, ACACB, C14orf132, GTF3C3, EGLN1, FOXC1, TFDP2, KIF5C, SNTA1, LEMD3, PDE6D, MAGT1, MIR9-1HG, RAB5IF, GOLGA7, RNASEL, PHOX2B, HOXD11, CTDSP2, HADHA, H2AC14, SLC22A5,
GJA4, BCORL1, TMBIM1, ING4, PRIM1, MOSPD2, PDCD6, NEDD8, SNX6, H2BC13, CHMP2B, ASAH1, COPZ2, PRKACB, HRK, TMEM50B, LHX6, SEMA4F, POLR2J, BRAF, PLXNA3, GPRIN2, GSDMB, SFXN3, ATP5MG,
ADCY6, ASCC1, SMOX, MCOLN3
